CPC006 HCC515 6H-tpl2-40.0
Homo sapiens, Enrichr library LINCS L1000 Chem Pert

Set type: genes differentially expressed after treatment with a drug or compound
Resource: https://clue.io/

Up-regulated or higher (30):
- MTMR7 (myotubularin related protein 7)
- RPL18 (ribosomal protein L18)
- HHEX (hematopoietically expressed homeobox)
- C11orf71 (chromosome 11 open reading frame 71)
- GOLGA1 (golgin A1)
- BLVRA (biliverdin reductase A)
- B4GALT7 (beta-1,4-galactosyltransferase 7)
- RARB (retinoic acid receptor beta)
- ASGR2 (asialoglycoprotein receptor 2)
- KAZN (kazrin, periplakin interacting protein)
- ANXA2P1 (annexin A2 pseudogene 1)
- PKLR (pyruvate kinase L/R)
- COL8A1 (collagen type VIII alpha 1 chain)
- SLC3A2 (solute carrier family 3 member 2)
- DHRS2 (dehydrogenase/reductase 2)
- ERG (ETS transcription factor ERG)
- ARTN (artemin)
- PAFAH1B3 (platelet activating factor acetylhydrolase 1b catalytic subunit 3)
- CALM1 (calmodulin 1)
- BRCA2 (BRCA2 DNA repair associated)
- APOC4 (apolipoprotein C4)
- CEP135 (centrosomal protein 135)
- TIMELESS (timeless circadian regulator)
- CDC5L (cell division cycle 5 like)
- NR2E1 (nuclear receptor subfamily 2 group E member 1)
- NR2C2 (nuclear receptor subfamily 2 group C member 2)
- ARL2BP (ARF like GTPase 2 binding protein)
- RFPL2 (ret finger protein like 2)
- PPP1R14B (protein phosphatase 1 regulatory inhibitor subunit 14B)
- DECR1 (2,4-dienoyl-CoA reductase 1)

Down-regulated or lower (40):
CARMIL1, DKFZP434A062, EXTL1, BHLHE40, CD24, PRAF2, PRPF18, GTF3C2, FAM153A, EPS15, SOS2, CXCR5, ARHGAP22, PSMD10, ATP2B3, SH3BP5, NR3C1, AKR1B1, BBIP1, NRCAM, ACSBG1, FGFR4, KCNJ3, KRIT1, ARHGAP19,
HNRNPAB, ALX3, ATP9A, CEP290, HDAC6, HAVCR1, CACNA1I, AOX1, DTNA, CDC14B, CA4, ITGA2B, GAR1, FAM149B1, NPRL3
